# BRD-K64751430

Organism: Homo sapiens
Source: Harmonizome dataset LINCS L1000 CMAP Chemical Perturbation Consensus Signatures
Set type: small molecule perturbation
Association: gene-small molecule associations by differential expression of gene following small molecule perturbation
Measurement: gene expression by L1000 assay

Increased expression (269):
SLC16A10 CABIN1 ENTREP1 PHKA1 GLOD4 FKBP4 PGK1 GGA2 PEX11A ATP1B2 CIB1 KIF13A BTBD18 SLC16A6 ITPR1 HRK SLC2A1 CRB1 ZER1 IKBKE GOLGA6A HIPK2 SLC2A11 ALPG DHRS2
SNRPD3 RHPN1-AS1 SLITRK2 PDE4B IKBKB JAKMIP2 CROT GSTT2 SOD1 BCR ZNF273 FCGBP POM121L9P PLAAT4 GGTLC1 KMO CCDC30 STX4 MATCAP2 PLP2 REPS1 ARHGAP32 PDXDC1 PLEKHS1 GGT5
IGBP1 LGALS9 IPO13 ZNF75D IL2RG EGLN3 RASL10A CSNK1D MPO ACSBG1 CPT1A TERF2 GRIN2C STC1 SLC35A2 PDHA1 SLC20A2 GLB1L2 LAIR1 TSGA10 AHSA1 KCNJ5 RAB27A TSPO ACD
CES3 RAB36 CD59 CD9 CATSPERB RASGRF1 EPCAM RFPL3 DIP2A GABRB1 ALOX5 SCD5 GRIA1 ANXA1 PTK2B MRPL18 ZNF778 TREML2 MYB RGP1 CA8 ATP8B4 ACO1 MN1 MIR9-1HG
IQSEC2 HSPB1 DOP1B TNFSF8 SPACA9 DGKG IQCK LPAR2 PIK3R5 PPP4R4 CIITA ANKH MGP POLR2J4 IGFBP5 PPP1R3C PTPRF PRR13 MED12 PI15 AP3B2 CD5 PIN4 FBXO41 ZNF510
GAB1 ZNF221 ANKRD6 EZR FGF1 SLC27A6 SLC1A6 SERHL2 AGO2 MAPT PRR11 DNAI4 COLGALT2 LRRC37A4P OPHN1 UCP2 NEU3 OR7A17 NEIL1 SORCS3 MAPK1 ZNF195 TMEM51 BRWD1 ZNF74
SLC35E1 PEX1 DDT CD37 LINC00474 SNTB2 PRPF3 PDGFC MSR1 IFNA17 ABCC1 ATP8B1 INSIG1 AFF1 GDE1 ADORA3 AKAP17A TESK2 GLUL UQCRH TTLL7 TRANK1 SOS1 SIGLEC8 SCIN
IPPK PERP CLEC5A UBFD1 KCNJ16 HLA-DRB6 DCLK2 LPXN IFNA16 PSMB4 APLP2 MCM3AP MFSD6 NCF2 ZNF562 OMG ZHX3 CCDC82 KMT2A RPL10 MANBA GPR75 OGA GRK3 RNF24
MT1F NR2E1 SNX27 DENND4C NTSR2 CFAP44 GGT1 RGS17 PRDX1 LRP5L MFSD11 APOD SULT1A2 SLC22A5 WDR73 PRODH CA1 MDM2 IKZF2 CPEB1 RND2 S100A11 CSTB RGS16 DLG3
HUWE1 IFNA10 PTPRK SULT1A1 TAF12 DUSP4 CCNO GABRA6 DNMT1 IER5 CDCP1 SPECC1L CDR1 TP53TG1 USP34 HAUS2 RPS11 FGD6 ETV5 GTF2H2B GAD1 KCNJ10 EOLA1 ZNF43 CLDN8
ATP1B3 MYOC RFPL2 KCNA3 PATJ SNORA21 CLCN7 TAS2R3 SCD PILRB MEGF6 MDM4 SCAF4 SQOR KRT20 LRP2 ASH1L ZNF281 PRPF8

Decreased expression (225):
MEST, PCDHB11, KLF12, TGM1, TBCCD1, PANK4, SLITRK5, NOX5, SCNN1D, APOA1, H2BC12, GPATCH3, DSC2, OPA3, DHX15, PCDHB6, GAS2, QTMAN, DKKL1, MTRR, ZNF668, RAB33B, CALY, POFUT1, HCFC2,
TAF11, CDYL, ROBO4, SHISAL1, ZBTB7C, FARS2, OTOR, TTR, SLAMF7, USP48, TES, OTC, SLC38A4, ABCG5, DUT, DCPS, FLRT2, NPPA, AFG2B, C12orf43, PRL, BCAT2, NUDT15, KPTN, MED20,
MTERF3, RAB35, CLDN1, S100A12, VPS52, FGF21, MEX3C, CYP7A1, ANGEL2, CEP63, DEFB4A, ATP10B, FRS3, RAD17, ARFRP1, BYSL, RNPS1, GP2, TTC27, NAV3, RNF126P1, MAPK6, NDST1, PCDHB13, NID1,
EBI3, UGT2B4, EPHA3, DTYMK, NFKBIL1, DHRS1, TOP3A, BABAM1, SYT5, CPN2, CXCR2, SERPIND1, ST7L, MIA2, ACP3, GPR135, DDAH2, SARS2, PRKAA1, GDF2, F2, CACNA2D3, TRIOBP, NNAT, ADGRE3,
RDH11, ASCC3, HCN2, GLT8D1, CSF3, NMRK2, TBC1D29P, SIRT2, IMPA1, IL18R1, PTPN11, TRAPPC8, TXK, GSDMD, TSEN34, HACL2, RRP15, E2F8, CES1P1, NCAPG2, WDR3, F10, ATP11B, F13B, DNAJC24,
P3H1, NBN, AIM2, TONSL, PNPLA3, TNNT2, SNCA, NAALAD2, KCNK15, FSHB, FETUB, FGL1, TRIM37, PTPN2, CHERP, SLFN12, KLK11, RNF220, ONECUT2, N4BP1, DDX39A, SEPTIN7, RPIA, PSORS1C2, NVL,
ARG1, REEP1, LY6G6D, RABL3, IFITM3, OR3A2, VGLL3, PNOC, UBP1, BAAT, SCARB1, THOC1, BABAM2, UBE2S, CLDN16, FIBP, RAB22A, SPX, C4BPB, ERBB2, PAOX, CELP, RGS3, ASAP2, LRRC20,
VNN2, USF2, STEAP1B, TBCC, CATSPERZ, STAG1, SEH1L, AASS, PAK2, ITPKC, RCBTB2, PIGB, KCNQ1DN, DDX50, CDO1, PNMA1, CASKIN2, GJB1, ZNF202, FBRS, YARS2, CDK5R1, PPP2R1A, TAF6L, OXCT2,
FZR1, PCDH1, FST, GNB1, NOL11, DHX34, LIPC, EPHB3, OXT, SYMPK, SRY, CDX2, MPHOSPH10, DYNC1LI1, PKN1, SPRR2B, SERPINC1, GMFB, CFTR, CSTF2T, MYL7, PARG, APOC3, EML2, RGN
